Experiment: IRF4 KD HUMAN GSE22036 CREEDSID GENE 2601 DOWN
Species: Homo sapiens
Database: ChEA3 benchmark signatures
Content: genes that go down after a single transcription factor is knocked out, knocked down or overexpressed (GEO study)

Genes (218):
RPA3, OLA1, HILPDA, CYTIP, RPS8, TPT1, ANXA5, TSPAN13, RPL19, GEM, CUEDC2, NDUFAF2, CAVIN3, RPL23A, RPL22, UBE2T, NSA2, CRIP1, OAZ1, PABPC1, RPL13AP6, BTF3, RBM3, EIF4B, TPRG1,
TRBC1, ZBED2, TPRKB, TNFAIP3, PFDN5, RPS25, SLC25A6, TXNDC17, RPS26, SSB, RPL35A, RPL11, RPL9, RPL10A, EIF3D, NDUFA1, TMSB4X, ATP5MC2, TOMM20, CHAC2, RPL29, ESD, TMEM14C, DLGAP5, ATP5ME,
SF3B6, HERPUD1, PGK1, RPL36A, RPL24, EIF3M, PFDN4, RPS29, HSPH1, PSMG2, RPL36, RAB13, PGAM1, RPL8, KISS1R, COX7A2L, NACA, SNHG8, PRDM1, BNIP3, RPL31, IL17A, PTMAP5, HNRNPA3, CACYBP,
EIF3L, MXI1, MZT2A, EIF2A, CRYZ, ANXA2P2, RPL26, RPS18, RPLP0P6, CHCHD10, CTNNAL1, FBL, GTF3A, DHRS2, ALDOA, TATDN1, RPL13, RPL5, ADSL, RPL4, PIGP, PARK7, DARS1, HSPA5, PLP2,
UBA2, CS, EEF1D, COX8A, RPLP0, RPS5, PTPRO, RPLP2, MIF, NAP1L1, EEF1B2, MT-ND3, IL15, RPLP1, RPL14, NDUFA7, HSPB1, RPL41, RPL18AP3, MYL12A, MT-CO3, APEX1, SNRPD2, ST13, POP5,
HS6ST2, RSL24D1, COX4I1, PNRC1, TMEM69, DDIT4, PA2G4, EDN2, LGALS1, EEF2, RBMX, MT-CO1, RPS6, RPS16, RPL7A, EIF3H, TCEAL9, ACTG1, ZFAS1, TPI1, CISD1, RPL21, FTL, POLR2I, PITPNA,
CCT4, TMEM258, MDH2, UBA52, HSP90B1, S100A6, RPL23, CCT3, HNRNPA1, SNHG6, SLC2A3, RPL35, RPL27, COPS5, PTGES3, FGGY, RPS23, NAXE, SNX3, MMADHC, MT-ATP6, RPL13A, RPL12, RPL38, EPB41L4A-AS1,
MRPL3, AHCY, PABPC3, RPS27A, RPL17, SNHG16, MT-ND2, RPL15, RPL39, C1QBP, PHB2, HMGA1, RPS12, SNHG29, RPS28, IMPDH2, RPL22L1, BEX3, TOX, RPS7, BNIP3L, NOP53, GPX4, PFN1, MT-ND4,
RPL3, SQOR, DCAF6, RPS9, RPS2, HSPE1, LSP1, PABPC4, SNX7, HSP90AA1, PHGDH, EIF3E, CMC1, RABGGTB, RPL32, CDCA7L, POPDC3, UXT
